Gene list: Almonertinib (mesylate)_BT-474
Species: Homo sapiens
Database: Harmonizome dataset Tahoe Therapeutics Tahoe 100M Perturbation Atlas
Description: Almonertinib (mesylate) perturbation in BT-474 cell line (Tahoe Therapeutics)
Set type: drug perturbation
Association: gene-drug perturbation associations by differential expression of gene following drug perturbation
Measurement: gene expression by RNA-seq

Increased expression (100):
- RPL23 (ribosomal protein L23)
- SRCIN1 (SRC kinase signaling inhibitor 1)
- MUC6 (mucin 6, oligomeric mucus/gel-forming (gene/pseudogene))
- P4HB (prolyl 4-hydroxylase subunit beta)
- PBX1 (PBX homeobox 1)
- GSE1 (Gse1 coiled-coil protein)
- CFB (complement factor B)
- TC2N (tandem C2 domains, nuclear)
- HSP90AB1 (heat shock protein 90 alpha family class B member 1)
- IGFBP5 (insulin like growth factor binding protein 5)
- HMGCS1 (3-hydroxy-3-methylglutaryl-CoA synthase 1)
- NAMPT (nicotinamide phosphoribosyltransferase)
- LRBA (LPS responsive beige-like anchor protein)
- FASN (fatty acid synthase)
- ENO1 (enolase 1)
- POTEF (POTE ankyrin domain family member F)
- CEP250 (centrosomal protein 250)
- S100A8 (S100 calcium binding protein A8)
- ACSS2 (acyl-CoA synthetase short chain family member 2)
- RPS3 (ribosomal protein S3)
- MDM2 (MDM2 proto-oncogene)
- INPP4B (inositol polyphosphate-4-phosphatase type II B)
- NCAM2 (neural cell adhesion molecule 2)
- ERBB2 (erb-b2 receptor tyrosine kinase 2)
- RALGAPA2 (Ral GTPase activating protein catalytic subunit alpha 2)
- HSPA8 (heat shock protein family A (Hsp70) member 8)
- SHANK2 (SH3 and multiple ankyrin repeat domains 2)
- RPS12 (ribosomal protein S12)
- RPS27 (ribosomal protein S27)
- UNC13B (unc-13 homolog B)
- VEGFA (vascular endothelial growth factor A)
- EEF1G (eukaryotic translation elongation factor 1 gamma)
- RPS8 (ribosomal protein S8)
- TTC6 (tetratricopeptide repeat domain 6)
- NCOR2 (nuclear receptor corepressor 2)
- RALGPS1 (Ral GEF with PH domain and SH3 binding motif 1)
- OSMR (oncostatin M receptor)
- MYL6 (myosin light chain 6)
- HSP90B1 (heat shock protein 90 beta family member 1)
- SFPQ (splicing factor proline and glutamine rich)
- PDE4D (phosphodiesterase 4D)
- PCBP2 (poly(rC) binding protein 2)
- CEMIP (cell migration inducing hyaluronidase 1)
- HNRNPA2B1 (heterogeneous nuclear ribonucleoprotein A2/B1)
- ELOVL5 (ELOVL fatty acid elongase 5)
- CD46 (CD46 molecule)
- RPS29 (ribosomal protein S29)
- HNRNPA1 (heterogeneous nuclear ribonucleoprotein A1)
- SERPINA3 (serpin family A member 3)
- PPP1R9B (protein phosphatase 1 regulatory subunit 9B)
- RPL35 (ribosomal protein L35)
- GBE1 (1,4-alpha-glucan branching enzyme 1)
- KAZN (kazrin, periplakin interacting protein)
- PTPRF (protein tyrosine phosphatase receptor type F)
- CSNK1D (casein kinase 1 delta)
- SPTSSA (serine palmitoyltransferase small subunit A)
- RPL26 (ribosomal protein L26)
- GRB7 (growth factor receptor bound protein 7)
- EEF1A1 (eukaryotic translation elongation factor 1 alpha 1)
- AUTS2 (activator of transcription and developmental regulator AUTS2)
- PRELID2 (PRELI domain containing 2)
- GPC6 (glypican 6)
- UBAP2L (ubiquitin associated protein 2 like)
- EXOC4 (exocyst complex component 4)
- BRD4 (bromodomain containing 4)
- PIK3R3 (phosphoinositide-3-kinase regulatory subunit 3)
- NRCAM (neuronal cell adhesion molecule)
- RPL13A (ribosomal protein L13a)
- RFLNA (refilin A)
- MT2A (metallothionein 2A)
- POLR2A (RNA polymerase II subunit A)
- PDIA4 (protein disulfide isomerase family A member 4)
- ZNF91 (zinc finger protein 91)
- ARHGEF38 (Rho guanine nucleotide exchange factor 38)
- FUBP1 (far upstream element binding protein 1)
- TNRC18 (trinucleotide repeat containing 18)
- CEMIP2 (cell migration inducing hyaluronidase 2)
- NR4A1 (nuclear receptor subfamily 4 group A member 1)
- RELA (RELA proto-oncogene, NF-kB subunit)
- TMEM165 (transmembrane protein 165)
- ZMYND8 (zinc finger MYND-type containing 8)
- AKAP12 (A-kinase anchoring protein 12)
- EFNA5 (ephrin A5)
- NAALADL2 (N-acetylated alpha-linked acidic dipeptidase like 2)
- KIF16B (kinesin family member 16B)
- SLC24A3 (solute carrier family 24 member 3)
- FTH1 (ferritin heavy chain 1)
- SLC7A2 (solute carrier family 7 member 2)
- TPM3 (tropomyosin 3)
- RNF213 (ring finger protein 213)
- SLC28A3 (solute carrier family 28 member 3)
- PPP4R3A (protein phosphatase 4 regulatory subunit 3A)
- IL4R (interleukin 4 receptor)
- LRP1B (LDL receptor related protein 1B)
- PRKAR1A (protein kinase cAMP-dependent type I regulatory subunit alpha)
- SEC16A (SEC16 homolog A, endoplasmic reticulum export factor)
- IFI6 (interferon alpha inducible protein 6)
- B4GALT5 (beta-1,4-galactosyltransferase 5)
- ZFHX3 (zinc finger homeobox 3)
- ERBB4 (erb-b2 receptor tyrosine kinase 4)

Decreased expression (100):
- RPL19 (ribosomal protein L19)
- NCOA3 (nuclear receptor coactivator 3)
- FBXL20 (F-box and leucine rich repeat protein 20)
- HSP90AA1 (heat shock protein 90 alpha family class A member 1)
- CCND1 (cyclin D1)
- THSD4 (thrombospondin type 1 domain containing 4)
- CALM1 (calmodulin 1)
- YWHAB (tyrosine 3-monooxygenase/tryptophan 5-monooxygenase activation protein beta)
- BZW1 (basic leucine zipper and W2 domains 1)
- FNDC3A (fibronectin type III domain containing 3A)
- SMYD3 (SET and MYND domain containing 3)
- MYOF (myoferlin)
- CDK12 (cyclin dependent kinase 12)
- ZNF217 (zinc finger protein 217)
- ABCC3 (ATP binding cassette subfamily C member 3)
- ANXA2 (annexin A2)
- PRRC2C (proline rich coiled-coil 2C)
- AHNAK (AHNAK nucleoprotein)
- PTMA (prothymosin alpha)
- UBE2H (ubiquitin conjugating enzyme E2 H)
- ACTG1 (actin gamma 1)
- RPS6KA3 (ribosomal protein S6 kinase A3)
- ITGB1 (integrin subunit beta 1)
- PFDN4 (prefoldin subunit 4)
- RAB7A (RAB7A, member RAS oncogene family)
- ARFGEF2 (ARF guanine nucleotide exchange factor 2)
- SCD (stearoyl-CoA desaturase)
- VCL (vinculin)
- IPO7 (importin 7)
- RAB22A (RAB22A, member RAS oncogene family)
- CLTC (clathrin heavy chain)
- CCNI (cyclin I)
- ABTB2 (ankyrin repeat and BTB domain containing 2)
- PDLIM5 (PDZ and LIM domain 5)
- BAZ1A (bromodomain adjacent to zinc finger domain 1A)
- KRT18 (keratin 18)
- ASPH (aspartate beta-hydroxylase)
- FNBP1 (formin binding protein 1)
- DSTN (destrin, actin depolymerizing factor)
- MBD4 (methyl-CpG binding domain 4, DNA glycosylase)
- ARID4B (AT-rich interaction domain 4B)
- FOXO3 (forkhead box O3)
- SERINC3 (serine incorporator 3)
- TRPC4AP (transient receptor potential cation channel subfamily C member 4 associated protein)
- KIAA1217 (KIAA1217)
- LUC7L3 (LUC7 like 3 pre-mRNA splicing factor)
- RICTOR (RPTOR independent companion of MTOR complex 2)
- ATP1B1 (ATPase Na+/K+ transporting subunit beta 1)
- ANKRD11 (ankyrin repeat domain 11)
- ITCH (itchy E3 ubiquitin protein ligase)
- STAU1 (staufen double-stranded RNA binding protein 1)
- PARP14 (poly(ADP-ribose) polymerase family member 14)
- RAD21 (RAD21 cohesin complex component)
- JMJD1C (jumonji domain containing 1C)
- DTNA (dystrobrevin alpha)
- SMIM14 (small integral membrane protein 14)
- MTDH (metadherin)
- LPP (LIM domain containing preferred translocation partner in lipoma)
- DOCK5 (dedicator of cytokinesis 5)
- ACACA (acetyl-CoA carboxylase alpha)
- LMAN1 (lectin, mannose binding 1)
- ST3GAL1 (ST3 beta-galactoside alpha-2,3-sialyltransferase 1)
- TMSB4X (thymosin beta 4 X-linked)
- FNDC3B (fibronectin type III domain containing 3B)
- CYP1B1 (cytochrome P450 family 1 subfamily B member 1)
- RESF1 (retroelement silencing factor 1)
- RBM25 (RNA binding motif protein 25)
- EIF1 (eukaryotic translation initiation factor 1)
- MYO6 (myosin VI)
- YWHAZ (tyrosine 3-monooxygenase/tryptophan 5-monooxygenase activation protein zeta)
- CSE1L (chromosome segregation 1 like)
- TRIO (trio Rho guanine nucleotide exchange factor)
- FAM13A (family with sequence similarity 13 member A)
- DIP2B (DIP2 acetate--CoA ligase B (putative))
- RRBP1 (ribosome binding protein 1)
- VCP (valosin containing protein)
- GLCCI1 (glucocorticoid induced 1)
- PGK1 (phosphoglycerate kinase 1)
- WAC (WW domain containing adaptor with coiled-coil)
- CWC25 (CWC25 spliceosome associated protein)
- PTPRK (protein tyrosine phosphatase receptor type K)
- MKLN1 (muskelin 1)
- DYNC1H1 (dynein cytoplasmic 1 heavy chain 1)
- ALCAM (activated leukocyte cell adhesion molecule)
- CREB5 (cAMP responsive element binding protein 5)
- OGA (O-GlcNAcase)
- HSPA5 (heat shock protein family A (Hsp70) member 5)
- HNRNPU (heterogeneous nuclear ribonucleoprotein U)
- HDLBP (high density lipoprotein binding protein)
- STK4 (serine/threonine kinase 4)
- RAB14 (RAB14, member RAS oncogene family)
- LITAF (lipopolysaccharide induced TNF factor)
- AGO2 (argonaute RISC catalytic component 2)
- SMG1 (SMG1 nonsense mediated mRNA decay associated PI3K related kinase)
- VMP1 (vacuole membrane protein 1)
- SYNE2 (spectrin repeat containing nuclear envelope protein 2)
- KDM5B (lysine demethylase 5B)
- ITGA3 (integrin subunit alpha 3)
- EIF4G2 (eukaryotic translation initiation factor 4 gamma 2)
- RCOR1 (REST corepressor 1)
